E2f4 (DataSet_11_034)
Mus musculus, KnockTF

Method: differential expression after knockdown or knockout of a transcription factor or cofactor; direction is not given

Most changed genes, in the source's order (200):
Traf5, Fkbp5, Prkd3, Trib2, Dbpht2, 1700061F12Rik, 4930429F24Rik, Ca13, Sec11c, Ap1s3, Daw1, BC048671, E230016K23Rik, Mtcp1, Ccdc146, Trhde, Strip2, Cts8, Gm12888, Krt28, Cxcl3, Donson, Ehd2, Dek, Tnc,
Cln8, Mup10, Gm11346, G630055G22Rik, Gopc, Ankfy1, Plekhm2, Dsg1b, Gins1, Ctsf, Fam47c, 9130024F11Rik, Cltb, Vwc2l, Col26a1, Fendrr, Tmem59, Fam236c, Enpp4, Ppat, Matn3, Zfp616, Zfp583, Cyp27a1, Cyp2r1,
Slc26a1, 4931430N09Rik, 4930465K10Rik, Fgf5, Gm4371, Myod1, Iqub, Rassf9, Ercc6, Cfap263, Tamm41, Arhgap36, Ptger1, BC048507, Prkaa1, Pcdhb21, Sdr16c6, Rb1cc1, BC031361, Atg16l1, Tti2, Mroh9, 4930480E11Rik, Clca2, Hoxb3,
Gria3, Gcnt1, Cnga4, Ms4a18, 1700063D05Rik, Fastkd1, BC030500, Neurod4, 2500004C02Rik, Foxf2, Klhl5, Mpc2, 6430710C18Rik, Tph2, Alpk1, Scml2, Lce1c, Ccdc63, Sh3bp5, Psmb8, Bbs5, Speer6-ps1, Tnfaip8l2, Sp100, Cd200r4,
Lcn9, Cox20, Frmd3, Zfp341, 4933440M02Rik, Lepr, Frk, Ankrd42, Bdh2, Ptprc, Plcl1, Htra4, Glra3, Lsm1, Ccdc28a, Nudt12, Flt1, 2900076A07Rik, Cdc16, Panx2, Spaca1, Ephx4, Hpdl, Lmna, Pcsk9,
Ca8, Cd200r1, Ctsc, Gm7444, Dhdh, Blzf1, Ddn, Fam217a, Ercc5, Atg4d, Zfp707, Itpa, Garnl3, Rsph4a, Gpr85, Dcps, Adamts19, Cenpi, Samd7, 5430402E10Rik, 4930517E11Rik, 9030612E09Rik, 4930509E16Rik, Rfx8, Map10,
Ica1l, Arid4b, 4933416E03Rik, 4930556N09Rik, Apol11b, 4933427E11Rik, Slc4a9, 4930543E12Rik, Prmt7, Adnp2, Enpp1, AA414768, Myh7b, Lrit2, Pdia2, 4931429P17Rik, Shox2, Ranbp17, Eid3, Plod1, Clcn5, Rxfp2, Ppp1r2-ps7, Tex22, Zfp30,
Zfp870, Rasef, Tchp, A930024E05Rik, Sycp2, Gpr101, 9230114K14Rik, C030023E24Rik, Cdh3, Ggnbp2, Gemin8, Pcdhgc4, 4933404G15Rik, Prdm6, Pgm3, Irak3, 4930481A15Rik, Fmo5, Baz1b, Osbpl8, Tmem18, Agpat2, 6030407O03Rik, C1qtnf9, Nup160
